# SNRK knockdown 96h HCC515

Organism: Homo sapiens
Source: Enrichr library L1000 Kinase and GPCR Perturbations
Set type: genes differentially expressed after knockdown, knockout, mutation or overexpression of the named gene
Resource: https://clue.io/

Up-regulated or higher (300):
ABCB11, ABCB4, ACHE, ACO2, ACSL6, ADGRB3, ADRA1D, AFDN, AGBL3, ALS2CL, ALX4, AMELX, ANGPTL8, ANKRD36BP2, AP4E1, AQR, ARHGAP44, ARSB, ASMTL-AS1, ATRNL1, ATXN3L, ATXN7L1, BAG4, BCL2L10, BPESC1,
BZW2, C14ORF56, C1orf115, C1orf35, CACNA1B, CACNA1S, CARF, CBR3, CCDC70, CCKAR, CD209, CDC16, CDKL5, CELSR3, CEP164, CEP41, CIRSR, CKAP4, CLCA3P, CLDN14, CNOT4, CNOT9, CPAP, CPLX2, CPNE7,
CRYBA2, CSTA, CTNNB1, CTSD, CXCR1, CYSLTR1, DCHS2, DCTN2, DDI2, DELEC1, DESI2, DIAPH3, DIPK2B, DMWD, DPP6, DRD2, DROSHA, DYM, DYSF, EGLN3, EIF6, EMC6, EPB42, EPN1, EPO,
ESD, EYA3, FAM131B, FAM86C1P, FBXO4, FCGR1A, FECH, FGF18, FGF21, FKBP6, FSHB, GAP43, GCK, GCM2, GDNF, GH1, GJA9, GJB5, GLP1R, GMEB2, GOSR2, GPR88, GPX5, GRIN2D, GSK3A,
H2AC18, H2AZ1, H3C11, H3C8, H4C11, H4C7, HAAO, HCG9, HCN4, HCRT, HLA-DQB2, HP, HPCAL1, HSP90B1, HTR4, HTR7P1, HUS1, ID2B, IFNA8, IFT140, IGHG1, IL10RB, IL12A, IL17RC, IL2,
ITFG1, KCNC3, KCNH4, KCNJ4, KCNQ4, KEL, KIAA0087, KIF25, KLHL36, KLK14, KRTAP9-9, KSR1, LAMB4, LBX1, LHX3, LHX5, LOC100130741, LOC100131298, LOC79015, LTC4S, MANBA, MC3R, MCF2L2, MCHR1, MECR,
MED14, MGC13053, MICALL2, MKI67, MKRN7P, MORC1, MRPS30, MSC, MSH4, MTUS2, MUSK, MYCN, MYEF2, MYOZ2, NAG18, NAGA, NECTIN1, NEU3, NHLH2, NMUR1, NPAS1, NPHP1, NPPB, NR2E1, NRGN,
NRSN2, OPRM1, OR12D2, OR2J2, OR2W1, OR3A2, OR7E14P, OR7E87P, P2RX6, P2RY1, P2RY4, PAGE4, PAK1, PAX3, PBOV1, PCDH11X, PCDHA5, PCDHB17P, PCDHGA11, PDE4C, PDE7B, PDIA2, PDK3, PDPR, PF4V1,
PFKFB1, PLEK2, PNLIPRP2, POFUT1, POU3F1, PPARA, PPIEL, PPIP5K2, PRDM10, PRDM11, PSEN2, PTCD1, PTENP1, PTPN13, R3HDM4, RAB40AL, RAB40C, RAB9BP1, RARS2, RASGRP3, RBM12B-AS1, RBM19, RBMXL2, RBP3, RET,
RFC1, RFPL1S, RNASE1, RNASEH2A, RORB, RPS5, RUVBL1, SACK1E, SCAI, SCRN3, SEMA6C, SLC12A4, SLC18A3, SLC19A1, SLC4A1, SLC4A10, SLC4A5, SLC66A3, SLC6A2, SLC9A7, SMG7-AS1, SOX14, SP2, SP3P, SPAG11A,
SPATA1, SPTBN4, SREBF2, ST6GALNAC2, SUCLG1, SYNGR4, TACR1, TAPT1, TAS2R14, TAS2R3, TAS2R7, TBX2, TECTA, TEX28, TFDP3, THAP3, THTPA, TLL1, TLX2, TMEM120B, TNFRSF10D, TRNAU1AP, TRPM8, TSPAN2, TTF1,
TTTY2, TUB, TUBA8, UTP14C, VIP, VPS35L, WNT1, XPNPEP1, YBX3, ZBTB32, ZBTB44, ZCCHC4, ZFAND3, ZFTRAF1, ZNF132, ZNF211, ZNF41, ZNF426, ZNF471, ZNF674, ZNF771, ZNF80, ZSCAN12, ZSCAN5A, ZSWIM1

Down-regulated or lower (300):
KDM4A, LOC100507619, PCYT1A, GRIN2B, SPIDR, CILP, POU4F2, DRC3, PPP3R1, INE1, USP18, PNPO, OR10J1, SMYD2, EIF2B5, C1QTNF1, MAGEC2, C3orf36, FAM131A, SSPN, TTBK2, SLC20A2, IFNA1, RNF8, TBC1D29P,
KRT12, CDH18, KLF12, PMS2P3, FSTL4, VEZT, ACVR1B, PARVB, UBE2L3, STRN, FOXE1, ST7L, PDGFD, PACC1, UBN1, GPR17, GUCA1B, KIF1C, PHTF2, SIAH1, PLEKHH3, PLEKHA5, PLK3, DVL1, NOL9,
PDE4DIP, ACOX2, POLR2J, SLC12A3, IFNA4, PEX5L, SHOX, IFNA10, ELOVL5, ZNF384, DCAF13, UGGT1, MFSD11, LPAR3, NDUFS1, PRPF18, ITK, HAUS2, CD72, C9, PIK3C2G, CNGB1, HACD3, DERL1, UMOD,
KRT9, SLCO1B1, PKDREJ, ENOPH1, CRYGA, DENR, RNF17, TPI1, NEUROG1, BMP15, ZNF778, SMARCA5, GFRA1, OR5I1, RGR, BICD2, PPM1F, ZIC1, CEP72, FUCA1, KRT37, ODR4, PPP1R2C, MBNL2, GPATCH4,
SPAST, LINC00652, ZMYM4, ANKFY1, B3GALT4, ENO3, PIGP, FBXO5, PYGM, TES, MAPKAPK3, ERI3, ZNF609, HRH4, E2F5, PSME4, RMND5B, SLC39A1, DBP, ZNF276, CMKLR1, RAP2B, HNRNPL, ITGBL1, ST6GALNAC5,
PCDHGA8, GLRX2, SETD1A, ZBTB48, SLC34A1, LARGE1, SAMHD1, TAAR2, DSTNP2, SMG5, OR6A2, MAP3K14, MERTK, NTM, LOC441601, SRRT, DNAJA4, IL7R, LGALS13, RNF220, COL3A1, ADRB2, GNL2, PKD1, BTC,
GAPVD1, CLASP2, DBN1, GPRIN2, PDSS2, HSPG2, GABARAPL3, RNFT1, PTPRA, CCDC121, MLLT11, ECEL1, ADARB1, OR2S2, CLOCK, MED4, LGALS9, TIE1, PLA2G6, CHD2, SORBS3, KRT33A, CKS2, MAP6D1, TFAP2C,
ATXN3, TFDP2, ADAMTS8, PPFIA4, SCN5A, ARTN, MC5R, MAK16, NCKAP1L, MICB, CRYBB2P1, RCC1, CELP, APOE, SLC5A12, RBM28, OPTN, PRAMEF12, VPS54, MS4A5, FOXN1, LUZP4, ZFP30, TBCCD1, SCN1B,
ITGA2, CRYGB, EXOSC7, SZRD1, ACVR2A, NISCH, AP2B1, GTF2H3, DENND6B, IL12RB1, NDRG2, FNBP1L, STXBP5L, TBCD, ADH1B, KCNJ1, PMS2P1, RELA, KRT35, SIGLEC8, FZD9, MC2R, SLCO1A2, RAD9A, GHR,
CARTPT, SPTLC2, ZNF207, GUCY2F, LOC100130354, GSR, NCAPG2, WWC1, PHTF1, MID2, ARPC4, FAM76A, CD3D, ASCL1, ANKRD12, SGCG, H2BC15, NUP88, AFM, RINT1, RELN, NUP160, EVI5, ARMCX4, ECE2,
POP1, ATXN8OS, MNAT1, SLC7A7, KRTAP5-9, SPP2, BACH2, HNRNPU, MATCAP2, IFNA5, CALML3, SRSF11, GINS3, MED28, BLOC1S1, HTR1B, MTMR11, TUBB7P, RGS10, SCAF11, METTL16, GML, ZNF329, ATOSB, ACADVL,
PRKAA2, WDR76, PCDHB8, RAB11FIP3, COPS7A, YES1, SCAMP1, MRPS10, OR1A1, QTRT2, H4C1, CDC50B, PURG, PTPRJ, KIF5A, AOX1, BRAP, GRK6, SPIN1, TINAGL1, DLG5, WDR3, ABCF3, HTR6, GPR107
